Organism: Homo sapiens
Source: Harmonizome dataset Carcinogenome Chemical Perturbation Carcinogenicity Signatures
Set type: small molecule perturbation
Association: gene-small molecule perturbation associations by differential expression of gene following small molecule perturbation
Measurement: gene expression by L1000 assay

Increased expression (41):
HERC6, ADO, SQOR, NR3C1, DCUN1D4, CIAO3, CBR3, CHN1, INPP4B, EVL, CCL2, MAP7, SNAP25, NR1H2, KCNK1, CYCS, IFIT1, RAB11FIP1, CCNF, MEST, IKBKE, PMM2, BAX, LPAR2, ISG15,
NFATC4, WDR7, ADGRG1, SMIM40, IFI44L, PRR15L, DDX60, RSAD2, MX1, SATB1, JADE2, SOCS2, IFIT3, RIGI, USP18, TGFBR2

Decreased expression (21):
- HSPB1 (heat shock protein family B (small) member 1)
- TLR4 (toll like receptor 4)
- NRIP1 (nuclear receptor interacting protein 1)
- HERPUD1 (homocysteine inducible ER protein with ubiquitin like domain 1)
- HLA-DMA (major histocompatibility complex, class II, DM alpha)
- IARS2 (isoleucyl-tRNA synthetase 2, mitochondrial)
- ST6GALNAC2 (ST6 N-acetylgalactosaminide alpha-2,6-sialyltransferase 2)
- PCCB (propionyl-CoA carboxylase subunit beta)
- CCNB1 (cyclin B1)
- PKIG (cAMP-dependent protein kinase inhibitor gamma)
- CD58 (CD58 molecule)
- ZW10 (zw10 kinetochore protein)
- ZNF586 (zinc finger protein 586)
- OXA1L (OXA1L mitochondrial inner membrane insertase)
- PLEKHJ1 (pleckstrin homology domain containing J1)
- TXNDC9 (thioredoxin domain containing 9)
- HIF1A (hypoxia inducible factor 1 subunit alpha)
- HMG20B (high mobility group 20B)
- EDEM1 (ER degradation enhancing alpha-mannosidase like protein 1)
- EIF5 (eukaryotic translation initiation factor 5)
- ZMIZ1 (zinc finger MIZ-type containing 1)

Set: CRCGN009_HEPG2_24H:D03
cyclohexylamine.hcl 10.05 um perturbation at 24 h in HEPG2 (Carcinogenome)
